# NEUROG1 OE HUMAN GSE18296 CREEDSID GENE 1426 DOWN

Organism: Homo sapiens
Source: ChEA3 benchmark signatures
Content: genes that go down after a single transcription factor is knocked out, knocked down or overexpressed (GEO study)

Genes (328):
ABAT, ABCA1, ACKR3, ACSS3, ADAM12, ADAM21P1, ADAMTS12, ADAMTS14, ADAMTS6, ADD3, ADM, AFAP1L2, AIG1, AKR1C1, ALDH1L2, AMIGO2, ANGPT1, ANK2, ANPEP, APOL6, ARHGAP22, ARHGAP31, ARL4C, ARRDC4, B4GALT1,
BACE2, BEX1, BIRC3, BMAL1, C1QTNF1, C1R, C1S, C3, CALB2, CASP1, CCDC80, CCL2, CCND2, CCPG1, CD274, CD82, CDH13, CDK6, CDKN1A, CDR1, CEMIP, CFH, CHST15, CNIH3, COL10A1,
COL1A1, COL4A1, COL4A5, COL5A1, COL6A1, COL6A2, COL8A1, COPZ2, CREB3L1, CSF1, CTHRC1, CTSB, CTSO, CTSS, CXCL1, CXCL2, CXCL5, CXCL6, CXCL8, CYP24A1, CYP27C1, CYYR1, DACT1, DCBLD1, DDIT4,
DGKI, DPP4, DSC2, DSE, DSP, DUSP10, DYSF, EDIL3, EFNB2, EPAS1, EPHB2, EVI2A, EVI2B, F2R, F2RL2, FAM111B, FAM114A1, FAP, FBN1, FBXO32, FHDC1, FHOD3, FKBP10, FN1, FNDC3B,
FOLH1, FRMD6, GALNT10, GAP43, GAS6, GASK1B, GCLM, GCNT1, GDF5-AS1, GFPT2, GPX7, GREM1, GSAP, GSDME, GYPC, H2BC12, HAS2, HKDC1, HLA-A, HLA-B, HS3ST3B1, ICAM1, IFI44, IFI44L, IGFL3,
IL15RA, IL1R1, IL32, IL6, INHBA, IRS1, IRX3, ITGA11, ITGA3, ITGA5, ITGB2, ITGB3, ITGB5, ITPR2, KCNH1, KCTD4, KDELR3, KIAA1217, KLF7, LACC1, LAMC2, LARP6, LCP1, LFNG, LGALS3BP,
LGR4, LIF, LITAF, LOX, LOXL2, LPAR4, LRIG1, LRP1, LRRK1, LTBP1, LTBP2, LUM, LYPD6B, LYRM9, MAGEH1, MAMDC2, MAOA, MAP1A, MBNL3, ME3, MFAP2, MGLL, MICAL2, MID2, MIR147B,
MIR711, MLPH, MME, MMP14, MMP2, MMP9, MORC4, MPZL3, MRC2, MSC, MT2A, MTCL3, MYLK, NCF2, NEDD4L, NEGR1, NFE2L3, NFKBIZ, NID2, NMRK1, NNMT, NPAS2, NRCAM, NRIP3, NRP2,
NT5E, NTN4, NTNG1, NXN, OSMR, OTOGL, P4HA2, P4HA3, PAK3, PALLD, PAPPA-AS1, PAPSS2, PCDHB10, PCDHB13, PCDHB5, PCDHGB4, PDCD1LG2, PDGFC, PLA2G4A, PLD1, PLEKHG1, PLK2, PLOD2, PLTP, PODNL1,
PORCN, POSTN, PPIC, PRICKLE1, PRKAA2, PROS1, PRSS23, PRUNE2, PSG4, PSG5, PSMB9, PTGFR, PTGR1, PTHLH, PTPN22, PTPRE, PTPRN, PTPRU, PXDN, RAB27B, RAB31, RASGRF2, RBPMS, ROS1, RRAD,
RRAGD, RRBP1, RUNX2, SAMD9L, SAT1, SCG5, SCN2A, SEMA7A, SERPINB2, SERPINE1, SHISAL1, SLC1A3, SLC22A4, SLC2A1, SLC2A10, SLC30A4, SLC43A3, SLC46A3, SLC7A11, SLC7A7, SLC9A7, SLFN5, SMYD3, SNX10, SOD2,
SORBS2, SP110, SP140, SPATA18, SPOCK1, SPTLC3, SQOR, SQSTM1, SRPX, SRPX2, ST8SIA4, STC1, STC2, SULF1, SULF2, TBC1D8B, TBX18, TGFB2, TGFBR1, THBS1, THBS2, THBS3, THSD1, TLR3, TLR4,
TMEM144, TMEM63C, TNFAIP2, TNFRSF10D, TNFRSF9, TNFSF10, TNIP1, TNS3, TPD52, TREM1, TRIM16, TRIM16L, TRIM22, TRPV2, TSPAN18, TSPAN7, UACA, UBE2E2, VCAN, VEGFA, VLDLR, VSTM4, WIPF1, WIPI1, WNT5A,
ZC3H12A, ZHX2, ZNF474
